Set: CPC012 HT29 6H-BRD-K59488055-10.0
Species: Homo sapiens
Database: Enrichr library LINCS L1000 Chem Pert
Set type: genes differentially expressed after treatment with a drug or compound
Resource: https://clue.io/

Up-regulated or higher (23):
- EP400 (E1A binding protein p400)
- NRSN2 (neurensin 2)
- ACKR4 (atypical chemokine receptor 4)
- JMJD7 (jumonji domain containing 7)
- TOP2A (DNA topoisomerase II alpha)
- OGFRL1 (opioid growth factor receptor like 1)
- ADH5 (alcohol dehydrogenase 5 (class III), chi polypeptide)
- IL22RA1 (interleukin 22 receptor subunit alpha 1)
- NOTCH1 (notch receptor 1)
- EPB41L1 (erythrocyte membrane protein band 4.1 like 1)
- ATXN1 (ataxin 1)
- EHD2 (EH domain containing 2)
- CACYBP (calcyclin binding protein)
- NAXD (NAD(P)HX dehydratase)
- BATF (basic leucine zipper ATF-like transcription factor)
- EPS15 (epidermal growth factor receptor pathway substrate 15)
- P2RY2 (purinergic receptor P2Y2)
- CBFA2T2 (CBFA2/RUNX1 partner transcriptional co-repressor 2)
- PWP1 (PWP1 homolog, endonuclein)
- DSG2 (desmoglein 2)
- GM2A (ganglioside GM2 activator)
- CLPX (caseinolytic mitochondrial matrix peptidase chaperone subunit X)
- TAX1BP1 (Tax1 binding protein 1)

Down-regulated or lower (6):
CAPN2, EIF2B3, ARG2, STEAP1B, NR0B1, KCNJ12
